Organism: Homo sapiens
Source: Enrichr library LINCS L1000 Chem Pert
Set type: genes differentially expressed after treatment with a drug or compound
Resource: https://clue.io/

Up-regulated or higher (111):
AAMDC, ABCC5, ABCF3, AKR1B10, AKR1C1, ALDH2, ALDOA, ALDOC, ASAH1, ATF3, ATP1B1, BNIP3, BNIP3L, BPHL, BTG2, CACNA2D2, CADM1, CALM1, CCDC85B, CD55, CDKN1A, CEMIP2, CGA, CHGB, CITED2,
CREB1, CREG1, CTH, CX3CR1, CXCL8, CYB5A, CYFIP2, DAG1, DDX3Y, DNAJC6, DRAP1, DSP, DUSP4, EGFR, EIF1AY, EPAS1, EZR, FAM117A, FBXO21, FEZ2, FOSB, FTH1, FUCA1, GCLC, GLRX,
GMPR, GPR137B, GPRC5A, H1-2, H2AC6, H2BC21, H2BC5, HMOX1, HOXA5, IER3, IFI6, IL1B, KDM5D, KIF2C, KTN1, LGMN, LRPAP1, LYPD1, MARCKSL1, MOAP1, MOSPD1, MYO6, NDRG1, NMT2, NQO1,
NR4A2, NRIP1, NTS, OAT, ODC1, PEG10, PEG3, PFN2, PIK3CD, PLA2G15, PRDX2, PRKAR2B, PTP4A1, RHOB, RRAGD, SAT1, SELENBP1, SELENOP, SERPINB1, SIK1, SLC16A6, SLC25A36, SLC25A4, SQSTM1, STXBP1,
SULT1A1, SUSD4, TFAP2A, TNIK, TOB1, TTC3, TUBB2A, TXNRD1, UBQLN2, VAT1, ZFP36

Down-regulated or lower (151):
ACSL1, ACTG2, ADGRG1, AHNAK, ANP32B, ANXA1, APOD, APOL6, ARHGDIA, ARHGDIB, ASPM, AURKA, AZGP1, CA12, CBR3, CCL18, CCNA2, CCND2, CDH3, CDKN2C, CEACAM6, CEBPB, CENPA, CEP55, CFH,
CKLF, CMAHP, COL15A1, COL1A1, COL1A2, COL3A1, COL4A1, COL4A2, COL5A2, COL6A1, COL6A2, COL6A3, CRELD2, CRYBG1, CST1, CX3CL1, CXCL14, DDX10, EFS, EMILIN1, EMP1, EMP3, EMX2, ENPEP, ENPP2,
ERAP2, FAS, FBN1, FERMT2, FHL1, FN1, FOXM1, FSTL1, GALNT12, GATA3, GBP1, GGCT, GINS1, GJA1, GUSB, HOXC6, HSPB1, IFI16, IGF1, IGFBP4, IGFBP7, IRS2, JADE2, KIF11, KIF20A,
LGALS1, LMNB1, LOX, LOXL1, LPAR1, LSM5, MAFB, MAP7, MCM5, MELK, MFAP2, MMP14, MMP7, MYBPC1, NDC80, NEMP1, NFIB, NMI, NNMT, NT5E, NUP85, P3H2, PBK, PCLAF, PCOLCE,
PDLIM4, PLA2G2A, PLAAT4, PLK1, PLP2, PLPP2, PLTP, POSTN, PRC1, PROM1, PRSS23, PSMB8, PSMB9, PTX3, PYCR1, RAD51AP1, RFC3, RFTN1, RND3, RNH1, SEL1L3, SEPHS1, SERPINA1, SERPINH1, SHCBP1,
SLA, SLC2A10, SLC39A8, SLC3A1, SORBS3, SPARC, SPARCL1, SPC25, SPOCK1, SPRY2, STAT6, TACSTD2, TAGLN2, TAP1, TFAP2B, TGM2, TIMP1, TNC, TNFAIP6, TNS3, TPX2, TRIP6, TSPYL5, VCAN, ZNF22,
ZWINT

Gene list: LJP006 HME1 24H-XMD-1150-10
